GPR141 knockdown 96h MCF7
Homo sapiens, Enrichr library L1000 Kinase and GPCR Perturbations

Set type: genes differentially expressed after knockdown, knockout, mutation or overexpression of the named gene
Resource: https://clue.io/

Up-regulated or higher (300):
AANAT, ACOT11, ADRB2, ANKLE2, ANKRD12, ANKRD17, ANKRD55, ANKS1A, AP5S1, AP5Z1, ARAP3, ARHGAP24, ARHGEF2, ARL4D, ARMH3, ASCL3, ATP2C2, BAG5, BAGE, BBS9, BCAN, BRF2, BRINP2, BRINP3, C8orf44,
CA5A, CA5B, CALML3, CANT1, CAPZA1, CCDC15, CD300C, CDH1, CDH12, CDKL1, CDKL5, CEACAM3, CEACAM4, CFAP410, CHRNA10, CLCF1, CLN8, CLOCK, COG4, COG5, CRCP, CRHR2, CSTF2, CTAGE1, CYP2C19,
CYRIB, DAZAP1, DCLRE1A, DDX1, DDX27, DGKG, DHODH, DHX35, DIRAS3, DKFZP547G183, DNAH17, DOCK1, DPH5, DRD2, DRICH1, DUSP13B, EDRF1, EFNA5, EFR3B, EHF, EHMT2, EIF1, EIF3I, ELL, EPB41L5,
EPHB2, EPN1, FAAP24, FAM182B, FAM66D, FARP2, FARSA, FBXO24, FBXW2, FCN1, FGF8, FOXJ1, FRG1, FTL, FTO, GBF1, GCKR, GCN1, GH2, GRM6, GSR, HAND1, HDAC4, HERC1, HGC6.3,
IBA57, IFI35, IFRD2, IKZF2, IL1A, INE1, IQCK, IST1, JAK2, KCNG1, KHSRP, KIAA0485, KLHL21, KLHL28, KLK13, KRT32, KRT38, KSR1, LAMA1, LARP4B, LARS2, LGALS9, LIMK1, LINC00260, LMAN2,
LNPEP, LOC100131510, LOC100506168, LOC729164, LONP2, LRPPRC, LRRC31, LRRC40, MAGI1, MAGOH2P, MAP2K5, MAP7D3, MCCC2, MCF2L, MDN1, MGAT5, MGC2752, MGRN1, MKLN1, MMP26, MOB4, MPP3, MRPS18B, MTNR1B, MTREX,
MUS81, MXD1, MYL10, MYO10, MYO15A, MYOD1, MZF1, N4BP2L1, NDUFAB1, NOP14, NR0B2, NRBF2, NSD3, NTRK3, NUCB2, ODAD2, OR7A5, OR7C1, OR7E47P, OSBPL1A, OSGIN1, P4HB, PAM16, PARP4, PDCD6,
PDE4C, PDHX, PHF3, PI3, PIK3CD, PIK3R2, PKDREJ, PKNOX2, PLSCR1, PNISR, PNRC1, POLR3E, PRKCG, PROZ, PRPF31, PRRC2A, PSMB3, PSMC6, PSMD11, PSME3, PTBP1, PTBP3, PTCD2, PTDSS2, PTPRD,
PYCR3, RAB11FIP1, RABGGTB, RBFA, RGS10, RHCG, RIOK3, RNF167, RNF185, RORB, RPA4, RPL13, RPL24, RPS16, RPS2, RPS23, RPS25, RPS29, RPS9, RRN3P1, RUNX1, RUVBL2, SAFB, SCD5, SEMA3G,
SHPK, SHTN1, SLC25A3, SLC38A10, SLC4A5, SLC5A7, SLC67A1-AS, SLC6A7, SLC7A1, SLC9A1, SMAD5, SNRPA, SNX29, SOX3, SPATS2L, SRGAP3, SSTR2, STAG1, STAMBP, STX1A, SUB1, SUGP1, TAF1, TAF7L, TAP2,
TBL2, TBX6, TCAF1, TCOF1, TESK2, TEX13B, TEX14, TGIF2, TLX1, TMEM238L, TOB1, TPSG1, TRAF1, TRBC2, TRIT1, TSC1, TTC38, TTLL5, TUB, TUBA3C, TVP23B, TYR, ULK4, USO1, UTY,
VPS13B, VPS13D, VPS28, VPS35, VSTM4, VWA7, WDR46, WNT2B, WRN, YIF1A, YWHAB, ZCCHC4, ZCWPW1, ZFYVE9, ZIC3, ZNF10, ZNF223, ZNF236, ZNF280A, ZNF287, ZNF324B, ZNF337, ZNF451, ZNF587, ZNF787

Down-regulated or lower (300):
FAM135A KRT36 IFT122 IFNA17 CIAPIN1 HSPA4 YME1L1 NDC1 VENTXP1 EFCAB14 TSBP1 KRT8 LRRC14 WDR76 KIF1C SH3GLB2 H1-1 PIN1P1 PRDM9 MTA2 LIME1 CD28 PACS2 CCDC144A MMP20
POU3F1 NSUN7 TULP1 STK3 NOX3 LOC100131532 MTSS1 LARGE1 KCNC1 NT5C HACD3 TMED5 LYPLA2P1 IL12B ZNF134 MTCH2 SCN11A IQGAP1 NMRK2 KLRD1 ABI1 IGH CMKLR1 LAG3 CLCA3P
FZR1 OPRM1 MLYCD RNASEH2A ZNF12 NTAN1 CHML LORICRIN PICK1 BCAT2 ATAD2B SERPINA4 FIRRM NDST4 BFSP1 SLC25A32 TOR1A AREL1 NSMCE4A TTI2 DGKE KLHL7 HHAT RNF2 NAA80
IFNA21 ESF1 SPACA9 SLC15A1 DDX19A PMCHL1 NDST2 ADAMTS20 KIR3DX1 TMEM106C STUB1 ATP6V1D PPP3CB USP14 OR1G1 TEX261 RFC4 GABRB2 CDC42EP3 ERGIC3 IFNA1 MATCAP2 SLC18A1 KNL1 PAPOLB
WDR1 DOK4 LYPLA2 OTULINL RPLP1 HAUS3 MNAT1 RPS13 KPNA2 SMAD3 MRM2 PCDHGA10 DCUN1D1 APOE FEN1 ARHGEF1 FTCD HOXA6 ADGB TONSL ROBO4 MRPL16 NCLN CCDC198 ASIP
PGBD5 USP20 PDE6A CLDN9 SLC2A11 DERL1 H2BC11 DIAPH3 PREB CRYBA1 KIF24 OSGIN2 SENP3 DUS4L RND3 SLC43A3 CHPF AOC2 CASKIN2 DNAJC9 SEMA3E NOL11 TNK2 CFHR5 NCAPH2
HTR3B CYP2C9 PPARD PDC SBSPON SMARCAL1 RFPL1 HPS1 MRM1 NRDE2 NFKB2 H2AC11 CLP1 DUS2 OR3A1 TROAP ACP2 SLC4A1AP VPS33B SMURF2 HDAC6 CDR2L IL36A INHBB SAP30L
BRDT PVR GTF2A2 AFM GALK1 STMN1 NDOR1 PEX19 TTTY2 CCDC28B TMEM109 PAWR OSBPL10 ARID4B TNFSF8 CYP2U1 SMPD1 AP2B1 MYL3 DGCR11 HEYL PCYT2 CAD RAB4B PIK3C2A
MAPRE3 CETN1 TGDS APBA1 FSCN2 PAQR4 SNTB2 TIMM23 CHD5 CALCR HPR CHRNB4 PTH MCM4 GGA3 DPF3 DDX31 DHFR ZDHHC3 DCAF15 MTHFR TBX4 APLNR NIN ADM2
GARRE1 GCM2 CD38 BORA NUFIP1 INSRR CTSV ACVR2B HECW1 MMP11 PPP6C LMO7 MTHFS ZSCAN32 SLC37A1 ICAM1 LMAN2L SENP5 VAV2 ASMT OGG1 AP5M1 SMG9 RAVER2 LYL1
TEDC2 ZNF200 DSN1 ARMC7 FLJ13224 GLRA2 PRDM8 KLHDC2 PNMA2 CYP3A4 TACC3 MNMIP1 LMF2 USP19 CHAF1A TGM5 DMC1 MIA2 ARHGAP1 PPP2CB TAS2R7 CCL16 SLC22A17 DOC2B KDELR3
TFEC FOXN3 C1orf21 BAK1 NCAPH SPTLC2 AKAP5 USH2A ZNF551 UBE2H GRIK3 MEA1 GPR137 LINC00837 SH2D1A UBE2I LDLR E2F1 UBE2A DHPS HMOX2 LOC51145 PNLIPRP1 MEIS1 TPO
